P-Cresidine
Homo sapiens, Enrichr library LINCS L1000 Chem Pert Consensus Sigs

Set type: genes differentially expressed after treatment with a drug or compound
Resource: https://maayanlab.cloud/sigcom-lincs/#/Download

Up-regulated or higher (247):
SORBS2, KLRK1, BCL11A, COL14A1, RAMP1, DNAJA1, FRY, RPL36, ENGASE, CLNS1A, OGN, ZEB2, CST1, PLS3, PDHX, RNF11, TLR4, SCGB2A1, SLC7A8, LEF1, PRDX2, PPP2R5E, CHRDL1, RBBP7, HSP90B1,
LIMA1, USP11, ADGRE5, JMJD1C, NOTCH2, EEF1A2, CHST2, CSGALNACT1, BEX3, THBS2, VAT1, RPL36AL, ABAT, CYP4B1, SFRP4, PLEKHM1, PTGER3, AKAP7, CCN3, GNG10, PNPLA3, CREB3L2, DDX60, RRM1, RIPK4,
SELENOP, PCP4, CISD1, FMO1, TBL1X, SGK1, LY96, KRT15, CEACAM7, PLEKHA5, C2CD2, APPL2, MPZL2, TM4SF1, CXCL1, CHORDC1, CCDC6, TARP, ATP5MG, NAV2, FOLR1, SFTPA2, STK39, FUS, CXCL14,
ESR1, ACSL5, SERPINE2, ZNF266, SLC38A2, ZNF665, MFAP5, VSNL1, HSPA5, STC2, ADAMTS1, NOTCH3, AOPEP, AMIGO2, PTGER4, COBLL1, GAS1, GZMA, ERP29, DCT, KCNN2, NEFM, SLC47A1, PLCB1, QPCT,
WDTC1, SCRIB, ARHGAP25, CITED2, ZDHHC13, PDE10A, PTPRE, ANK2, GJA1, P3H2, PTPRM, IFRD2, SEC16A, AMOTL2, LHFPL6, CST4, DPP4, HSPA8, GRIA2, LIMCH1, CDKN1B, KRT18, HNRNPM, MAOA, HERPUD1,
RNF167, LAPTM4B, TGFBR3, HACD2, MAP4K4, KRT19, CAP2, STUB1, ABCC5, ELF5, ARHGEF12, UBE2V2, TFPI2, NOTCH1, KDM5D, WWC3, OSBPL10, TMPRSS11E, CORO1C, SLC4A4, FNBP1, PLAT, RAD23B, DHRS2, HPGD,
SETD1B, PRELP, UGP2, SCUBE2, KMT5B, BACE2, RPS17, HNRNPH1, BST2, CD55, PMEL, SDF2L1, GULP1, ALDH7A1, P2RY14, FRZB, MAP3K7CL, GAS7, GYPC, GREB1, RBM34, OPHN1, C7, IKBKE, BTBD3,
TMEM255A, MDFIC, MAF, GPRASP1, PFDN4, EIF1AY, CNN2, GAB2, LGR4, INPP4B, CX3CR1, IGFBP2, SIAH2, AEBP1, SCML1, CAPN3, MKNK2, AQP3, IMPA2, ETV1, MX1, TACC1, ATP6V1B2, REXO2, SMS,
IARS2, SVIL, SLC25A6, IFITM2, FSTL1, TAC1, LYST, USP9Y, PFKP, IFITM3, ASPN, ARMCX1, ARG2, HOXC6, SLC6A14, HERC6, ARHGEF3, PLN, NDRG1, PDLIM2, SFRP1, PDIA3, MYH11, DNM1L, APBB2,
XPOT, NOL3, PEG3, MEIS1, PUF60, KRT13, NUSAP1, EHD3, SORD, ALDH4A1, CALB1, EEF1D, CRYM, ZNF83, WT1, THAP12, GPNMB, MEST, HOPX, NBPF10, GCH1, TNS3

Down-regulated or lower (244):
A2M, AADAC, ABCA8, ACAA2, ACKR3, ACTN1, ACVR1, ADH1A, AFF1, AHI1, AK4, AKR1B10, AKR1C1, AKR1C2, AKR1C3, ALDH1A1, ALDH1A3, ALDH3A1, ANPEP, ANXA3, APOC2, AQP9, ARG1, ATF3, ATOX1,
B4GALT5, BAAT, BIK, BIRC3, C1S, C5AR1, CA2, CANT1, CAPNS1, CASP10, CCNF, CD14, CD163, CD300A, CD38, CD48, CD52, CD86, CDC45, CDCA4, CDO1, CES1, CFH, CHI3L1, CHN1,
CHODL, CIB1, CLMN, CLU, COG7, COMMD10, CREM, CRIP2, CXCL10, CXCL12, CYBB, CYP2E1, DALRD3, DCUN1D4, DEFA4, DHRS9, DYNC1I2, DYRK4, EDEM1, EFHC1, ELK3, EPHB2, F12, FABP4, FBXW7,
FCER1G, FCN1, FEZ1, FGFR3, FGL1, FLRT2, FOS, GALC, GC, GINS2, GLCE, GLIPR1, GOLT1B, GPATCH8, GPER1, GRB14, GSDME, GSTO1, GSTZ1, HACD3, HELLS, HMBOX1, HMGCS2, HOMER1, HP,
HSD17B2, HSD17B8, HSPA2, ICAM2, IFI30, IFI6, IFNGR1, IGLL1, IGSF1, IL2RG, IL32, INHBA, IQCK, IRF6, ITGB1BP1, ITGB4, JAM2, KCNJ8, KCTD12, KIF20A, KIFAP3, KLF11, KYNU, LAMC2, LAP3,
LGALS1, LIMS1, LPAR2, LRRC23, LTF, MAGT1, MGLL, MGST3, MLF1, MMP10, MMP9, MPHOSPH8, MT1M, MT1X, MUC5AC, MYRF, NBAS, NDUFA9, NNMT, NPRL2, NUDT9, OXTR, PCDH9, PEX5, PFKL,
PLEK2, PLGRKT, PLSCR3, PNKP, POLG2, POLR2I, PPAT, PPOX, PPP1R3C, PROM1, PRSS21, RBP1, RCBTB1, RDX, REEP1, REG1A, RELB, RER1, RFWD3, RHOB, RHOBTB3, RNASE1, RRP8, S100A7, S100A9,
S100P, SATB2, SCARA3, SCG5, SDS, SEC14L2, SELL, SERPINA1, SERPINA3, SERPINA5, SERPINB9, SERPING1, SH3BGRL, SHB, SIRT3, SKAP2, SLC1A1, SLC22A4, SLC2A10, SLC35E3, SLC39A8, SMAD1, SMAD7, SMC1A, SOWAHC,
SOX9, SPAG6, SPTBN1, SRD5A1, SSBP2, SSR3, SST, ST6GALNAC2, STEAP1, STK10, SUPV3L1, SYNE2, TAPBP, TBCB, TCIRG1, TCL1A, TCN1, TDO2, TGFBI, THBD, THBS1, TIMP1, TKTL1, TM4SF4, TMC5,
TMEM14A, TMEM187, TMEM231, TNFSF10, TPBG, TRIP13, TSPAN1, TSPYL5, TWIST1, TYMP, TYROBP, UCHL1, UGCG, UGDH, UGT2B4, VDAC1, WIF1, ZKSCAN1, ZMAT3
